CPC014 PHH 24H-s1014-10.0
Homo sapiens, Enrichr library LINCS L1000 Chem Pert

Set type: genes differentially expressed after treatment with a drug or compound
Resource: https://clue.io/

Up-regulated or higher (13):
- CCDC59 (coiled-coil domain containing 59)
- PRCP (prolylcarboxypeptidase)
- PLP1 (proteolipid protein 1)
- GNB1L (G protein subunit beta 1 like)
- LIMCH1 (LIM and calponin homology domains 1)
- C11orf71 (chromosome 11 open reading frame 71)
- KRIT1 (KRIT1 ankyrin repeat containing)
- NRXN2 (neurexin 2)
- SQLE (squalene epoxidase)
- APOE (apolipoprotein E)
- ITIH3 (inter-alpha-trypsin inhibitor heavy chain 3)
- TRIM13 (tripartite motif containing 13)
- DPT (dermatopontin)

Down-regulated or lower (44):
NRCAM, NTRK2, NRG1, TARBP1, ZSCAN2, GNG5, CNPPD1, ASCL1, PDIA6, CRB1, MSH6, ADM, ZSCAN18, ZSWIM1, APMAP, ADAMTS7, POP4, CD27, DSG2, ZSCAN5A, NOL3, EMX1, HADHA, UBE3B, ZWILCH,
CARTPT, CACYBP, IGFBP2, BNC2, DPY19L2P2, PIN1, FAM120A, RPS6KA1, ZDHHC6, TP53, BDH2, TMEM230, HLA-DRA, CCHCR1, ERAP1, CLEC1B, STK10, CD81, CLN3
